Cell-essential genes in KYSE-180
Homo sapiens, BioGRID ORCS

To identify gene hits at an FDR < 0.05, ORCS estimated FDRs for the CERES Avana dataset using customized gold-standard positive and negative sets of genes. The custom positive set included genes essential in at least 90% of cell lines in both the CERES Avana dataset (PMID:29083409) and the 10 lines included in Bertomeu et al. (PMID:29038160). The custom negative set included genes essential in zero cell lines from one of the two datasets and in <=10% of the other dataset.

Cells: KYSE-180 (Cancer Cell Line)
Setup: Timecourse, 21 Days
Phenotype: cell proliferation
Library: Avana (CRISPRn, knockout, Cas9)
Format: Pool, negative selection
Genes scored: 17670
Analysis: CERES
Hit criterion: Score.2 (FDR) < 0.05
Study: Meyers RM (2017), PMID 29083409

Hits (2197):
RAN, SNRPD1, AIRIM, ANKLE2, SARS1, PSMD14, GINS2, BUB3, CDC123, PSMA6, ESPL1, POLR2L, EEF2, CCT3, SS18L2, SNRNP200, TXNL4A, FARSB, CDK1, POLR2J, RPL12, PSMD7, UTP4, SNRPF, PSMA1,
CHAF1B, YARS1, RNGTT, PCNA, CDK7, WEE1, PSMB3, SMU1, RPS11, RPS20, SNRPB, TRMT112, TBC1D3C, POLR3A, RPL37, MASTL, WDR82, GINS1, THAP1, PSMA3, SF3A1, INTS11, NCBP2, KIF11, LSM2,
ETF1, POP5, DPAGT1, PHF5A, MAK16, DYNLRB1, CIAO1, RPL23, LUC7L3, DONSON, POLR1C, SNAPC5, PPWD1, PAFAH1B1, RUVBL1, VPS25, AARS1, XRN2, RPP21, DBR1, KPNB1, PFDN2, ATP6V1B2, CHEK1, WDR18,
POLR2B, MAD2L2, ATP6V1F, EIF2S1, TIMELESS, POLR3H, CCT4, SNRPD2, SPC24, PSMB6, SRBD1, CDC45, DHX37, PDCD11, DDX49, YARS2, RRM1, SNRPA1, PWP2, SOD1, TRIAP1, MYC, PSMB5, SAE1, RPL11,
PRPF19, DHDDS, HNRNPK, VCP, MIS18A, UTP15, DDB1, SNU13, RPS6, PUF60, SFPQ, FAU, POLR3K, CDAN1, LRR1, LONP1, EIF3A, URB1, TARS1, RUVBL2, PRELID1, PSMB4, COPB1, CDCA8, EIF2B3,
PRPF31, PSMA2, RPL9, KARS1, CPSF4, WDR43, SF1, DTYMK, SRSF2, RFC2, FBL, POLD3, NOL10, RRP12, RPS13, RACK1, SSU72, ANAPC11, PLK1, RRM2, HSPA9, NIP7, DTL, POLE, RPL14,
RSL24D1, ELOB, CHMP6, RCC1, INTS3, MARS2, PDRG1, SF3B5, NUDT21, MMS22L, RPL7, CENPW, SBDS, TRNT1, RPS29, POLR1A, TAMM41, CDC23, SCAP, POLR2A, NOC3L, TIMM10, PRPF8, CPSF1, MED30,
INTS9, BUD31, ZPR1, RPL4, LTO1, RPL27A, RPLP0, USP36, POLR2E, TOP2A, MRTO4, HAUS5, PSMG4, DNAJC17, MCM5, TCP1, POLR2I, AFG2B, PMPCB, SDE2, MTBP, KIF18A, COPS6, ROMO1, GPN2,
EXOSC8, SRSF7, NOP56, ANAPC4, CLNS1A, PGD, NELFB, SYS1, PSMA7, CDC16, SNRPE, RPS16, SUPT6H, NOC4L, PHB1, PSMD6, TRRAP, GEMIN5, CDC5L, PPP2R1A, NCAPG, NEDD1, BUB1B, RPP40, MTREX,
ATP6V0C, XRCC6, CSNK2B, ELP6, ZMAT2, ARL2, XPO1, ELP5, GPS1, RFC3, DDX55, MRPL43, NARS1, RPL31, CLTC, RPA1, GGPS1, SEC13, OSGEP, PSMA5, ELL, TIMM13, PDCD2, BRF2, RNPC3,
RPL10A, OIP5, SNRNP25, MED11, CDC27, RPS28, POLR2D, RPL18, SPOUT1, TONSL, DUT, NCBP1, CENATAC, RMP64, LYRM4, AURKB, CTCF, TAF6, ISCU, GUK1, XAB2, ATP6V1A, TOMM22, EXOSC4, PRPF38B,
RPS15A, IARS2, SMN2, RPS9, PELP1, ACTR1A, PPA1, NUP205, GAPDH, TUBB, CIAO3, SAP30BP, MCM7, CAPZB, SUPV3L1, GTF2A2, TARS2, PRPF38A, TUT1, COPA, RPAIN, ALG11, MED8, U2AF2, PSMD4,
DDX41, RPL19, UBE2M, PMPCA, PPP4C, MRPL21, RPA2, NACA, CENPK, WDR1, UBE2N, PAK1IP1, ENO1, COPS3, RPS19, PRIM1, TSR1, ARIH1, PSMG1, COA7, USP5, POLR3B, NEDD8, RPP30, GPN3,
EXOSC10, AK6, RPS3, DDX54, RPLP2, CNOT3, TIMM44, CDC7, BUD23, COPS5, RPS17, TAF1C, NUP85, NIFK, DHX15, CCT2, NAA50, ATP1A1, NOL9, PRMT1, UBL5, BIRC5, SNAPC3, DHX33, HAUS1,
RSL1D1, RPL32, NUP93, MRPL57, SF3B1, CHMP2A, CDC20, DDX56, GPN1, WDR77, TBCB, KRR1, ATP6V0B, SMC2, UTP20, EIF1AD, SF3B4, YJU2, DYNC1H1, PTPN23, CSTF1, UBTF, WDR74, CFAP298, LSM8,
MTPAP, RBM25, CARS1, RACGAP1, SBNO1, IMP3, ATP2A2, DYNC1I2, VARS1, UBR4, POLE2, SF3B3, POLR1E, MRPL33, THOC7, WDR12, CDC37, IMP4, NOL6, PSMC5, PPP1R8, RPL24, ORC6, PSMD3, RBM22,
HSPE1, CRCP, RABGGTA, GTPBP4, WARS1, RPE, MRPS11, RPL8, ARMC7, PRC1, EIF3G, PCBP2, ECD, MMS19, PAM16, ZBTB11, SNRNP40, BOP1, WBP11, DARS1, LETM1, INCENP, GTF2B, FOXD4, WDR55,
SF3A2, EIF3I, SNW1, NAA15, TANGO6, ELP3, HARS1, ESF1, DHX8, DPH3, SAP18, RAD21, TUBGCP2, ALG2, TRAPPC3, SSRP1, SNAPC1, ANAPC15, RPL5, ZMAT5, COPG1, H3C15, MRPS6, SF3A3, CSE1L,
SNAP23, RPS25, SLC39A7, CRNKL1, TBC1D3H, EIF3D, RPL17, MRPL15, SRFBP1, KANSL3, MDN1, SACM1L, NOP2, PYROXD1, NOB1, RPS8, PSMA4, MARS1, CWC22, PES1, LSM7, U2AF1, PELO, CTDP1, SHQ1,
SF3B2, PRPF6, ELP1, CCNA2, HNRNPH1, RARS2, GNB1L, PKM, RPL18A, MRPL39, SNRNP27, YKT6, PPP1R12A, TUBG1, TOP3A, ATP6V1G1, PCBP1, MRPL10, INTS6, RPL27, ARCN1, HSPD1, SRSF3, ANAPC2, ATP5ME,
PPIH, QARS1, CHCHD4, MRPS12, ICE2, SNRNP35, MRPS23, DDX10, PRMT5, MCM4, HDAC3, NUF2, BMS1, CDK9, RPL3, ALDOA, POLR2C, BRIX1, NOP58, SARS2, CYCS, RPL37A, SASS6, RPS12, TTI1,
NOP16, EIF3B, NOP14, RBM48, PHB2, TRAPPC1, YRDC, NUS1, TMA16, EP400, RPS14, COPB2, TBCA, WDR75, PIK3C3, HYOU1, RBBP5, LSM3, RTCB, RPL7A, RRS1, PRELID3B, GTF3A, RBM8A, POLR1B,
MRPL4, EIF6, SRP54, EPRS1, RAE1, EXOSC5, RPAP2, URM1, UFD1, MRPL18, FNTB, MRPS5, PSMB2, GRPEL1, RABGGTB, CENPN, CHORDC1, TPI1, SLU7, METTL1, CPSF3, EIF2B2, DCTN5, PSMD13, CUL1,
MTOR, EIF3CL, DNM1L, NRDE2, CDIPT, GINS4, NMD3, PSMG2, VPS28, SNRNP70, ERH, AQR, HARS2, COG3, RBBP4, MRPS21, CENPA, IK, TTC27, SEC61A1, RFT1, IARS1, CCNH, RPA3, WDR73,
COPE, RANGAP1, CHMP5, LARS2, VMA22, CDC6, VHL, POLR3F, EARS2, PRPF40A, HINFP, DDX23, EIF5, NFS1, COPS8, ZNF830, TXNRD1, EFTUD2, MCM6, EIF4A3, SPC25, RPAP1, TAF5, TNPO3, SRP14,
PHAX, TIMM17A, GSPT1, TICRR, SRP72, NHP2, EIF3E, DAD1, MRPL49, PSMD1, WDR7, NUTF2, GRB2, DHPS, NSF, CRLS1, PKMYT1, CHD4, PTPMT1, CHERP, CIAO2B, RNMT, PPIL4, PFDN1, CUL2,
COPS4, WNK1, RBM28, KIF23, SNAPC2, METTL14, ACTR2, MRPL34, MED26, PSMC3, NELFA, SNRPC, PLK4, ST20-MTHFS, WDR3, CYC1, NDC80, TBL3, PGAM1, GTF3C6, ATP5F1E, HNRNPM, VPS13D, UPF1, THAP11,
KDM8, PABPC1, ERCC2, MFN2, DNAJC11, POLR2G, PPP1R15B, FDXR, RPS24, RBM19, ACTL6A, RPS23, SMC3, RPS27A, SYMPK, BYSL, AARS2, MRPL17, RAD51D, ADSL, RBMXL1, SEPSECS, MPHOSPH10, RPL13, PMF1,
CMTR1, POLR2F, SUPT5H, EBNA1BP2, DMAP1, RPP14, TXN, EIF5A, WDR5, NAT10, PPP2CA, PPAN, SRSF11, MFAP1, UTP3, FCF1, ZNHIT2, ZNF492, TRAPPC4, ALG14, METTL16, MRPL38, PFDN6, RRP1, SRRM1,
RBBP6, ATP5F1D, NOP9, ZCRB1, COPZ1, MRPS16, RPLP1, PGS1, ILF3, URI1, COX7C, EIF2B4, WDR4, ALG1, GMPS, HEATR1, PCF11, NUP133, FEN1, SON, SYF2, YJU2B, KIN, CHAF1A, PET117,
NUP43, PI4KA, ELAC2, ATP5F1B, DCTN6, H2BC11, NXF1, PTCD3, MRPL27, FARS2, MRPL53, CMPK1, HSPA5, NOP10, NVL, SLC7A6OS, DDX42, NDUFS5, FIS1, PTBP1, CLP1, LSM4, MRPS24, CFL1, CNIH4,
POLR1H, TFAM, NPLOC4, EXOSC2, PNPT1, ZBTB35, CKAP5, MRPL16, NLE1, GEMIN6, AQP7, SNRPD3, QRSL1, PAXBP1, SENP6, KCMF1, RPF2, NMT1, MED4, WDHD1, MTG2, INTS1, SRSF1, MRPS34, PPIL1,
MAT2A, PPA2, ILF2, MRPL12, GET3, VMA12, POLD1, FBXO5, GJA3, MOCS3, RPS2, POLR2K, XRCC3, MED17, TRAPPC5, UPF2, SNRPG, ANAPC1, TBCD, RPL38, FAM25G, EXOSC6, SSBP1, CDT1, MRPL23,
TSPYL5, VMP1, KTI12, GARS1, UBA2, DNAAF10, PPP1R10, MIS18BP1, LSM6, MCM2, ZC3H8, EEF1G, SOD2, RFC5, EIF3M, DDX47, THOC5, MRPS14, KATNB1, HSPA14, USPL1, GET1, RPL35, GRWD1, TOE1,
RBM17, INTS4, THOC3, ZNHIT3, RRP7A, NSMCE1, EIF2B1, SNUPN, CEP43, CDK11A, AFG3L2, NUDC, MED6, RPL26, NUP88, DNAJA3, RPS3A, TTI2, CINP, CIAPIN1, DDX18, USP8, NSMCE3, MNAT1, RMI1,
RPS18, RAD17, UBE2L3, DCTN3, SMARCB1, DCTN2, ATP6V1E1, ELP2, TRAPPC11, MCM3AP, GNL3, ZBTB17, TMEM258, ANKRD49, MIPEP, AURKA, ABCE1, RIOK2, TRAPPC8, DDX51, CHCHD1, MRPS35, GINS3, RPUSD4, TIMM23,
PDAP1, FASTKD5, RPS5, UQCRC2, TINF2, TPX2, BANF1, TIMCC, TRPM7, AFG2A, MCM3, MAGOH, NOA1, ANAPC5, CPSF2, STRAP, XRCC2, GBF1, PRPF3, DDX20, POLR3C, SART3, MED18, RPL15, TSG101,
BORA, RCC1L, NOL12, CCDC174, EIF3F, GNL2, RIOK1, MRPL20, TSEN2, SMG6, UQCRC1, POP7, UBA3, INTS7, ZNF559, CFAP20, MEPCE, RPF1, CTPS1, MRPL55, TUBGCP4, NRF1, LSG1, PRPF4, SEH1L,
BANP, PPP1R2, DSN1, SMG1, RAD9A, TOMM40, BARD1, MRPL41, UBE2I, NUBP2, TKT, MED22, GCN1, NSA2, COA6, TPT1, HYPK, TTC4, TERF2, KRI1, XPO5, TAF7, AHCTF1, ISY1, POP1,
BCLAF1, TOMM20, SRP19, PSMC2, ATP5PO, MRPL45, THOC1, HIRA, MYBBP1A, TEN1, CCAR1, GLRX5, IPO9, CPSF6, STIL, RRN3, LRPPRC, GTF2H4, NAE1, PCID2, BCAS2, CTU2, TFB1M, VIRMA, HJURP,
PSMC1, PSMG3, DDX21, SLC25A26, MRPL48, TGS1, NDUFB6, ECT2, CDCA5, UTP18, UTP23, EXOSC3, HSD17B12, EEF1A1, DOHH, PRORP, NCAPD2, NUP62, ADAT2, NUP160, MRPS18B, RBM39, ANKRD20A2P, CDC40, TMED7,
DBF4, CCT8, TSEN54, RPTOR, NSUN4, POTEG, SNRPB2, ZNF207, POLA2, HNRNPC, IPO13, METAP1, POLR3D, TPR, NRBP1, VARS2, METTL17, EXOSC1, GGTLC2, IPO11, SKIC8, RPS15, GTF2H1, PRKRIP1, MRPS31,
SNF8, TP53RK, RPL23A, NDUFA6, FIP1L1, PLRG1, BRF1, H2BC13, IPO7, MAD2L1, PSMD2, NUP107, HSCB, SART1, REXO2, HEMK2, TFB2M, UQCRFS1, ORC1, AGAP6, NAPA, MRPS27, MRPL46, SURF6, ACTR6,
NDUFB4, KLC2, PITRM1, IMPDH2, TOP1, POLG, PREB, OR4F4, UROD, RPN1, COASY, SNAPC4, CCNK, MRPL2, TAF8, SETD1A, MRM2, TBCC, DNAJC8, LTV1, THG1L, PPP6C, AAMP, SMC5, ZC3H18,
DCPS, VPS41, SUPT16H, TELO2, TCOF1, STX5, ISCA2, GAK, FXN, CENPH, MCMBP, GEMIN4, CACTIN, NDUFAF3, MBTPS1, YME1L1, EXOSC7, RGPD6, GRSF1, TWNK, FMC1-LUC7L2, RBM14, NOL7, CCDC86, COX17,
RCL1, AKIRIN2, MRPL14, NCAPH, POLR1F, PPRC1, NDUFA8, HNRNPL, GOSR2, INTS14, DDOST, SIN3A, CENPT, ATP5F1C, HSPE1-MOB4, RPS27, PPP1R11, UBA52, RPN2, DDX24, ATP5PB, PPIE, YEATS4, MRE11, H2AX,
TAF2, SFSWAP, AHCY, MAU2, BDP1, NUBP1, NOC2L, SMC4, C1D, TUBGCP5, SPCS3, PSMD11, SNIP1, GTF2H3, SCFD1, MRPS10, SKA3, RPL36, BCS1L, SPRTN, MIS12, NDUFB7, NOLC1, CSTF3, ZNF236,
NDOR1, MRPS25, GTF2F2, ACTR8, GTF2H2C, DNAJC9, POLD2, DIS3, VPS18, RPP38, OR1J1, CEP131, PSTK, TRAIP, CDC73, NFYC, TRIT1, H2AC20, MRPL35, RAC1, TRMT6, KAT8, RNPS1, VPS37A, BRAT1,
MRPS26, SRPRA, TTF2, INTS5, MRPS9, GTF2E2, FARSA, BUD13, SMC6, WDR70, FNBP4, DDX27, DHX16, GTF2E1, SEC61G, CCNB1, SNRPA, RPS19BP1, MRPL32, ATP5F1A, SKP1, TFIP11, MRGBP, KRABD5, NAA20,
EXOSC9, TAPT1, DNM2, RNF4, COX5B, PSMD12, UBAP1, MSTO1, NME6, TIMM9, ARGLU1, ZFP69B, EEF2KMT, SRP68, RNF8, ANLN, CTR9, RNF168, PRDM10, MED9, AASDHPPT, CHMP3, NKAPD1, NUCLEOLIN, FTSJ3,
ZWINT, CEBPZ, HMGCS1, SEM1, TTK, LARS1, UBR5, HLA-C, ICE1, CCDC59, UTP11, HAUS6, PSMC6, TSFM, RTF2, CCT5, MRPL40, GTF3C2, UFM1, POLR3E, CAP1, TOPBP1, RAD51, MRPS22, XRN1,
VRK1, METTL3, SEC63, GTPBP10, HECTD1, NDUFA11, PPARGC1B, NAA25, MYBL2, NCAPD3, MRPL13, CLPB, WARS2, NUP98, PWP1, ARPC4, USP37, BRCA2, ARFRP1, POLRMT, NCAPH2, JAZF1, REV3L, SLC2A1, PPP1CB,
FAM86B1, TEX10, NARS2, MRPL28, ORC5, RPL34, UQCRH, H3C13, DDX5, BUB1, ZFC3H1, GEMIN7, PTPA, DOLK, SMG5, EFL1, PDCD6, SUCO, COX11, TARDBP, EIF3H, PSMB7, POP4, MRPS7, ZNG1B,
MRPL36, COQ4, KDM2A, NOL8, NOM1, ZNF574, ZCCHC9, HAMP, EPN3, METAP2, CCND1, ILK, COX5A, ACACA, EIF4E, MRPS28, COX6C, EXOC4, HNRNPU, EXOC3, PPIL2, ATP5MF, AP2S1, ERCC3, DAP3,
RBM42, EIF4G2, STRIP1, PDCD6IP, DR1, TUBGCP3, H2AC12, ACTR10, GPI, NDUFS1, GFER, RPL17-C18orf32, UBE2D3, DDX59, TXNL4B, UQCC2, LRRC37A3, IFITM3, YBEY, RBBP8, ATR, ZNHIT6, RAD51C, RPL7L1, ERBB3,
BAP1, NDUFS2, DDX6, RRP15, POLG2, NAF1, AGAP5, EIF4B, SLC35B1, HUS1, DIMT1, DPH5, H2BC14, SF3B6, NDUFAF8, ATRIP, COX6B1, ABCF1, HMGN2, PABPN1, GFM1, HMBS, DDX1, GLMN, DICER1,
ESS2, NUP54, PSMC4, MRPS18C, COQ2, MRPL58, XRCC5, SMARCE1, GMNN, SUGP1, COX15, RPIA, RTTN, RANBP2, BRD4, MED21, LAMTOR2, TSLIG3B, SLC30A9, ADAR, PDCD7, CENPC, RPS7, MUS81, UTP25,
RSRC2, GTF2A1, CCDC51, SMNDC1, NAA35, H2BC4, DIDO1, CNOT1, ALG1L1P, SPATA31A6, NDUFB8, TFRC, TIPIN, TTC1, WDR33, LSM11, STN1, NDUFS8, NPAT, STX18, SCD, NUMA1, C9orf78, BIRC6, SMARCA4,
FASTKD4, PC, RUMY2, DPH6, OSTC, PAF1, FECH, PDE12, TRMT61A, SDAD1, ZNF676, COXFA4, CAMLG, INS, EWSR1, COX19, PPP1R7, SGO1, SRRT, GOLGA8K, VPS51, ISG20L2, WDR83, NUP155, H2BC6,
SUGT1, PEX11B, GTF3C1, RPL6, PTCD1, GOLGA6A, CPOX, SPCS2, GATC, NDUFC2, SDHAF2, DENR, SRSF10, NDUFB10, SLC25A3, NFYB, MICOS10, NDUFA2, STRN, DNLZ, PSMB1, CARS2, ORC3, SRP9, TBC1D3B,
NOPCHAP1, PYM1, LRRC37B, PTPN11, NDUFB9, CTNNBL1, EIF4A1, MRPL44, NDUFAF1, FLII, MED28, TUBB8, RBX1, HNRNPA2B1, SCO1, COA5, CHTF8, CWF19L2, NDUFA10, CCT6A, GLE1, HAX1, COQ7, NBEAL1, TACC3,
ZNG1E, ATL2, MRPL22, U2SURP, PNKP, GTF3C4, ZNF382, PPM1E, IFITM2, HTRA2, UQCR10, RARS1, ADAT3, UBC, TOMM70, RNF14, POLR2H, C1QBP, HAUS4, PNN, EMC1, FOXRED1, TLN1, MRPL30, NOL11,
TIMM29, FNTA, RPUSD3, DPH2, SSB, IBA57, ATP5MG, HAUS3, LARP1, CLASRP, GATB, NPIPA1, NDUFS3, MRPS2, HSF1, RBAK-RBAKDN, KAT5, UQCRQ, ARRB1, ZNF317, PHF12, TRMT5, WDR46, DDX11, PPY,
OTOP1, ZNF442, OR5K2, NOTCH2NLA, C1QTNF4, FAM32A, TADA3, LCE1C, NUP214, RPL41, ERAL1, MCAT, EEF1B2, MTG1, KANSL2, UQCRB, TICAM2, STAT5A, LINC03124, HMGCR, MRM3, SNRNP48, VEZT, COA3, TUBA1B,
YTHDC1, SLX9, RTF1, YAE1, CCDC137, CEP152, NUP153, UQCC1, COQ5, PPP2R3C, HGS, NR2C2AP, NDUFB3, NSMCE2, TAF10, ALYREF, MYO1H, RMND1, E4F1, COX6A1, LENG8, MRPL3, TMED8, GTF2H2, DDX46,
MED7, DARS2, DNMT1, PPAN-P2RY11, RPSA, PFDN5, MTRF1L, TUFM, DHX30, MCRS1, OR7D4, OLFML3, BRCA1, YBX1, ATP6V1H, PPP1CA, HAUS8, DCTN1, CENPX, AURKAIP1, LIN9, TOR2A, ZW10, GTF3C5, RRP9,
ANAPC13, RTRAF, RPRD1B, SLC25A10, NBPF3, ZFP90, NCKAP1, NELFCD, CS, DPY19L2, SPDL1, PYURF, RNASEH2A, COPS2, EMC7, LAMTOR4, TSEN34, VPS35, FGF10, THOC6, NUDCD3, LSM5, SDC1, MRPL19, BCAR1,
NUCB1, TBCE, PDCD5, MST1, ANAPC10, COG4, SAP130, PFN1, RPL28, NOP53, MVK, FDPS, JMJD6, CXXC1, CRIPTO, MTERF4, CDC42, NDUFAF7, CNOT9, ATP6V1C1, CYP4F11, MAPRE1, SAMM50, OPA1, MRPL54,
INTS2, H3-3A, H2AZ1, SERBP1, PARS2, PLA2G10, NPB, PTDSS1, ABCB10, NSL1, LIMS1, RIF1, TMEM242, INTS8, PCM1, WDR24, EMC3, ARPC3, LIG3, NCAPG2, ACIN1, TRMT10C, POGZ, WDR25, COX16,
MRPL51, LSM10, RBM4, SLC39A10, SLC16A1, TIMM22, DPH1, GMPPB, PRRC2A, ERBB2, TAF1A, GOLGA6L1, PCYT1A, INTS13, DNTTIP2, LAMTOR3, CUL3, NDC1, CIT, NDUFA5, EIF3L, CRKL, RNF20, GTPBP8, ABCG1,
LURAP1L, MAD2L1BP, NASP, POT1, WDR36, TAF6L, GAR1, SLC35B2, RTEL1, SCAF1, C19orf53, CLSPN, POU5F1B, POLR1G, GALP, ATP10B, URB2, BTF3, ORC4, TAF1D, MRPL47, KRTAP5-7, ALG8, WSCD2, VPS33A,
VPS72, TXN2, ACHE, TFDP1, TMEM184A, PCNT, NPM1, COG7, CSNK1A1, CCNL1, PARN, CHMP7, TRUB2, TUBGCP6, MED29, UBA5, CEP85, MRPS18A, SHLD1, MRPL50, SEC16A, PPIA, ELP4, ZNF253, KRTAP4-2,
ASB4, EIF5B, EIF4G1, EME1, H2AC13, PIGB, EEF1E1, PSMD8, SPDYE2, TERF1, PNO1, CTU1, NDUFB2, TUBE1, SRSF6, COX10, PSMD9, FIG4, CENPS, ACTR3, USP17L5, GSTT2B, PRPF18, TUBA1C, ADRM1,
MYADM, CBX1, OR2T3, UFL1, CNN2, THAP12, ZNG1C, ING3, TRNAU1AP, MRPL37, ZNF763, UBE2C, CHGA, H2AC6, UNC45A, DHODH, UQCC3, UPF3A, TPRKB, ST20, TPP2, OR1E2, MVD, SMARCA5, UTP6,
CDK2, KCNJ4, MRPL24, MED20, CCT7, ATF4, SARNP, RPS21, PSME1, CDK8, TAF12, LLPH, RHEB, XRCC4, DHX9, SSBP3, ETFB, DHX29, KBTBD4, IYD, NPEPPS, PDSS1, NELFE, CENPE, FOXD4L6,
USP14, TWF1, ZNF407, DLG1, ZSCAN20, OR4N2, ACLY, RAD52, OGDH, ASF1B, KIFC2, TNFAIP2, CAPRIN1, SRCAP, MLST8, ATP5PF, EXT2, MRPL9, MRPL1, TP63, GPR61, CPAP, DCTN4, SLC25A28, RAC3,
BRD8, LTBP3, NUP35, EXOC1, CPNE7, ZNF816-ZNF321P, MIMS1, CTC1, COX18, ACTB, GADD45GIP1, NUP58, HMGA1, ABT1, RNASEH2C, TMEM53, COG2, ELOF1, IGSF3, KCNK4, SDHC, AP2M1, SDHD, TSLIG1, TDP2,
ANKS6, COQ6, SETD2, IFT70A, CXCL14, CWC25, RINT1, PGLS, CCDC12, TM7SF2, TRPV3, H2AC4, WTAP, OR7A10, NUFIP1, KRT8, DRG1, CFDP1, IPO5, H2AC14, EPOP, MCL1, FBLIM1, ZC3H4, USP39,
OR4S1, CEP97, ISCA1, DHX38, UMPS, GOLGA6L10, EIF2B5, NDUFS7, SCO2, ZNF468, ELOC, SLC4A5, WBP1L, TMEM130, TRIP6, TAF1B, TBP, NDUFAB1, MINDY2, ZNF728, APC, EMC4, MKRN1, ABHD11, NDUFC1,
CLK2, SLC39A5, KANSL1, HAPSTR1, NDUFA3, FDX1, LAMTOR1, EPC2, TEDC1, NDUFA9, ZNHIT1, MRPS30, RNF5, CADM4, RBFA, PALB2, TRIM37, CCP110, TMSB10, ACTR1B, NDUFV2, CDK6, DDX52, CWC27, XYLT2,
NGRN, SUPT4H1, MRPS17, MTRFR, PDE4DIP, RNF40, FBXL18, BTF3L4, CEP55, STOML2, GSDMA, ZNF335, INO80, PIK3R4, SGF29, ARID3A, PRKRA, ZNF284, DDX19B, SPDYE1, H2AC18, PFDN4, KNL1, UBXN4, ITGB7,
DMRTA2, RPL13A, TNNT2, OR7A17, SREBF1, CYFIP1, VAC14, DYNLT4, SUMO2, OR4F21, DHX36, XXYLT1, LSP1, HNRNPA1, H2BC17, CCDC9, GTF2F1, BRK1, ODR4, DGCR8, CFD, CHMP4B, LRWD1, TCERG1, NUBPL,
MOG, ACO2, C19orf67, INTS10, PABIR1, COX4I1, CNOT2, YY1, UBA6, BTBD9, LCN10, SETDB1, ANGEL1, H3C3, PALM2AKAP2, GTF3C3, DRD5, PISD, F11R, HCRTR1, PSD4, NAA40, METTL23, PNISR, EEFSEC,
STIMATE-MUSTN1, KLHL11, STX4, ZNF254, FAF2, SMARCD1, STON1-GTF2A1L, FOXL2, KIF14, RPL29, CEP135, GABPA, GOLGA8R, UCN, RPAP3, DDX28, H2BC10, PDZK1IP1, CFAP410, WDR26, 729574, CENPL, IMMT, TRIR, NAGLU,
DDX19A, CCDC144A, DHFR, TNNT1, PARL, KRT10, LEO1, HOXD13, DSCR4, NFATC2IP, IHO1, OST4, ZNF593, INO80B, UVRAG, NSMCE4A, OSBP, CDK12, ATXN10, MRPS15, GOLGA6B, LENG1, CSDE1, COX14, ZNF14,
CCDC144NL, ACD, CNP, H2AC8, MTRNR2L8, RRP36, NUDT4, SLX4, RNH1, TRA2B, SP1, PPAT, ATPAF2, TMED2, E2F6, UBE2S, CEP192, ZNF506, DYNLL1, ATXN7L3, CHMP1A, LURAP1, SRPRB, SMG7, ZNF511,
KIF20A, NFRKB, LST1, SKA1, INTS15, SYT15, ZNF273, NHLRC2, H2BC15, DDTL, TRAF2, DCAF15, C12orf56, PRODH, MTCH2, NIPBL, OTX1, GRAMD1A, H2BC3, PABPN1L, SLC7A8, TM9SF2, EGLN2, HS6ST1, CRACD,
TEFM, PEF1, DDX39B, FAAP100, BRMS1, MAX, TMX2, HOXB13, CIMAP2, ARMC6, CLDND1, DEK, EIF5AL1, TIMMDC1, RHOQ, LINC02875, TAF3, DCLRE1B, ZNF687, CSPG4, MTRNR2L1, DDN
